# Mdux Mervl Hervl Retrotransposons GSE85632 1

Organism: Homo sapiens
Source: Enrichr library RNAseq Automatic GEO Signatures Human
Set type: genes differentially expressed between conditions of a GEO RNA-seq study

Up-regulated or higher (250):
ABHD12B, AC004870.5, AC009299.4, ADAM19, ADAMTS1, AL008723.1, ALPG, ALPP, ALYREF, AP001425.14, ATF3, ATXN3, AVPI1, BAMBI, BIK, BRD2, C3, CA2, CALB1, CCNA1, CCSAP, CD81, CDC20, CDC25B, CDKN1C,
CHAC1, CHST2, CITED2, CLN8, CT476828.11, CT476828.22, CTH, CYP1B1, DBR1, DDIT3, DIO2, DLC1, DNMT3L, DPPA3, DPPA3P2, DSP, DTWD2, EFNB2, EIF1, EPHA7, EPPK1, EXOSC10, F3, FAM43A, FAM53C,
FAM90A13, FAM90A20, FAM90A27P, FAM90A28P, FOS, FRAT2, FRG2EP, FSCN1, GABRP, GADD45A, GADD45B, GAL, GBA3, GCH1, GLUL, GSC, GTF2F1, HAP1, HBA1, HERPUD1, HES6, HEXIM1, HHLA1, HHLA2, HJV,
HNRNPCL2, HNRNPCL3, HSPA2, ID2, ID4, IER3, JUND, KHDC1P1, KLF17, KLF4, KLF5, KRT8, LEUTX, LFNG, LINC00680, LRATD2, LRRK1, MBD3L2, MBD3L3, MBD3L4, MBD3L5, MKNK2, MT1X, MTHFD2, MYADM,
MYC, NDRG1, NEFH, NEFM, NGFR, NHSL1, NXF1, OAT, OLA1P3, PCDH17, PCDH8, PCDH9, PHLDA1, PHLDA2, PHOX2B, PIM1, PLEKHO2, PLK2, PLK5, PLXNB3, PNP, POLR2A, PPP1R15A, PRAMEF1, PRAMEF10,
PRAMEF11, PRAMEF13, PRAMEF14, PRAMEF15, PRAMEF2, PRAMEF20, PRAMEF26, PRAMEF28P, PRAMEF33, PRAMEF4, PRAMEF5, PRAMEF6, PRAMEF7, PRAMEF9, PRR20A, PRR20B, PRR20C, PRR20D, PRR20E, PTMS, PTP4A1, RAB11FIP1, RASD1, RFPL3, RFPL3S,
RFPL4AL1, RGS2, RHOB, RND3, RNF19B, RP11-257K9.8, RP11-259G18.3, RP11-265D19.6, RP11-313I2.7, RP11-321E2.10, RP11-321E2.2, RP11-321E2.6, RP11-358N4.6, RP11-366M4.14, RP11-366M4.19, RP11-432M8.11, RP11-432M8.12, RP11-432M8.13, RP11-432M8.16, RP11-432M8.17, RP11-432M8.2, RP11-432M8.5, RP11-432M8.8, RP11-432M8.9, RP11-471N19.1,
RP11-554D14.4, RP11-56P9.11, RP11-88I21.1, RP13-177J6.3, RRAD, RSRP1, SACK1D, SAT1, SDC4, SDCBP, SERPINE2, SERTAD1, SESN2, SGCG, SGK1, SIAH1, SLC34A2, SLC44A3-AS1, SLC6A3, SMOX, SNAI1, SNAI1P1, SOX15, SOX21, SOX9,
SPINK7, SPRY2, SQSTM1, SRPK3, SRSF8, SSU72L1, SSU72L2, SSU72L3, SSU72L5, SSU72L6, SSU72P6, SUSD2, TAF4B, TAGLN2, TENT5C, TFAP2C, TFCP2L1, TFIP11, THBS1, TIMP3, TOX4P1, TPRX1, TPRX2, TRIM48, TRIM49B,
TRIM49D1, TRIM51CP, TRIM51EP, TRIM51FP, TRIM51G, TRIM51HP, TRIM53CP, TRIM64, TRIM64DP, TSC22D3, TUBB2A, TUBB4B, UAP1L1, UBE2C, UBTFL1, UBTFL7, ULBP3, USP38, WDR47, WLS, ZNF280A, ZNF296, ZNF679, ZNF705A, ZNHIT6

Down-regulated or lower (250):
ACAD8, ACTN3, ACVR2B, ADAMTS8, ADCY5, AGPAT5, AIF1L, AIG1, ALDH1B1, AMMECR1, ANP32A, AP1S2, APAF1, ARFGEF3, ARHGAP35, ARHGEF19, ARMCX2, ARNT2, B3GAT1, BAZ2B, BUB1B, C1orf21, CA14, CAMKV, CAPZA2,
CARHSP1, CARMIL1, CBX5, CCDC88A, CD24, CDCA7L, CELF2, CELSR2, CHRDL1, CHST4, CLIP3, CMAS, CMTM4, CNKSR2, CNMD, COIL, CTNNBIP1, CUZD1, CXCL5, CYBRD1, DDR1, DEK, DENND4C, DHFR, DIXDC1,
DLG4, DNMT3B, ECI2, EID1, EIF2AK2, EIF2AK4, ELAVL2, ELOVL6, EPB41, EPB41L4B, ERBB2, ERBB3, ETV1, EXOC2, FAM111A, FAM124A, FAM131B, FANCI, FARP1, FBXO3, FEZ1, FGFBP3, FGFR1, FRAS1, G3BP2,
GDPD2, GINS1, GLB1L3, GMPS, GNAO1, GNG4, GNPTAB, GPM6B, GPR176, GRIK5, GRK3, GRTP1, GUCA1A, GYG2, HAPLN3, HAUS1, HAUS4, HEPH, HESX1, HIP1, HMG20A, HMMR, HTR1D, IDO1, IGF2BP3,
IPO5, ISCA2, ITGA6, JADE1, JMJD1C, KCNS3, KCTD3, KIF21B, KIT, KIZ, KPNA3, LCK, LHFPL2, LPAR4, LYPD6, MAL2, MAP2, MAP2K6, MAP7, MCM6, MDH1, ME2, MED12, MEGF10, METTL3,
MLEC, MPP2, MTHFD1, MYEF2, MYO18A, N4BP2, NASP, NAV1, NCAPH, NIPSNAP1, NLGN3, NLGN4X, NLN, NLRP2, NOL4L, NR6A1, NREP, NSD2, NUCKS1, NUDT21, NUP210, OAZ2, OSBPL1A, PAIP2B, PAM,
PARP14, PBX1, PCDH1, PCDHB5, PCLAF, PDE3A, PDE4B, PDIA6, PFKM, PGAP1, PGAP3, PKIB, PLCH1, POU3F4, PPM1H, PRKACB, PRKAR2B, PSIP1, PTPRZ1, QSER1, RAB8B, RABGAP1L, RBPJ, RHOT1, RIPOR2,
ROR1, RRAGD, RRM2B, RSF1, RTN3, RYR1, SALL2, SAMHD1, SCG3, SCG5, SEC24D, SEMA3A, SEMA4D, SEMA5B, SEPTIN2, SEPTIN3, SERPINF1, SFRP1, SGCE, SHANK2, SLC13A3, SLC16A9, SLC27A3, SLC29A1, SLC39A10,
SLC44A1, SLFN13, SMARCA1, SMIM14, SMOC2, SORL1, ST6GALNAC6, STAU2, STC1, STMN3, SUCLG2, SV2A, TCEAL2, TFDP2, TMEM132B, TMEM98, TMPRSS2, TMT1A, TMTC4, TMX1, TNFRSF11A, TNIK, TOP2A, TRIM2, TRIM25,
TRIQK, TRPC4, TSPAN6, TTC9, TUB, TYRO3, UBE2K, UBE4B, UNC119B, USO1, USP44, USP9X, VAT1L, WDFY1, WDFY2, XPNPEP1, ZBTB44, ZDHHC22, ZIC5, ZNF208, ZNF257, ZNF398, ZNF638, ZNF676, ZNF678

Study: GSE85632
